# H3K36M Mutation Impairs Sarcoma GSE63194 1

Organism: Mus musculus
Source: Enrichr library RNAseq Automatic GEO Signatures Mouse
Set type: genes differentially expressed between conditions of a GEO RNA-seq study

Up-regulated or higher (250):
Pcgf5 Fmn1 Ybx3 Pla2g4a Igfbp4 Cdo1 Adcy7 Aqp1 Nr2f1 Rock2 Msln Plekha6 Serpinf1 Dock5 Plekha2 Por Sprr2a1 Ltbp1 Lcp1 Csrp2 Cnn2 Mtap Smoc2 Pfkp Shc2
Amot Synj2 Zfp773 Nfatc4 Nsg1 Hpcal1 S100a6 Cst6 Specc1 Notum Maoa Met Sulf1 Rpa1 Igf2bp2 Anxa1 Klhdc8a Gpi1 Endod1 Ppp1r14b Meis1 H2-K1 Adamts6 Psat1 Tmem176b
Grik5 Fam20a Lyst Ltbp2 Cpt1a Ahcyl1 Tes Bmper Radil Plekhh2 Bst2 Arhgef18 Nid1 Angptl4 Pcdh19 Rhou Il1rl1 Tle5 Nherf1 Col18a1 Arrb1 Qng1 Emilin2 Hmga2 C1s1
Ctsl Scamp5 Actg2 Chd3 Ide Anpep Hspa4l Rpl23a Abca3 Lgals1 Tnk2 Cacnb3 Prkg2 Sqstm1 H2-Q4 Ergic1 Mafg Dtx4 Igf2bp1 Ezr C1ra Scx Igf2bp3 Map1b Flnc
Gsto1 Jade1 Steap1 Lrp8 Eps8 Capn6 Rasa4 Mgp Spp1 Vars1 Peg3 Gria3 Slit2 Colec12 Lbh Mcm2 Ripk3 Tuba4a Rnf213 Basp1 Slc20a1 Hspa9 Rab6b Osr2 Ptgs2
Aox1 Mmd Csf1 Epn2 Tgfbi Top2a Npnt Atp1b1 Nupr1 Nrg1 Olfm1 Rbpj Pdlim5 Slc6a9 Disp1 Ccnd2 Tpm2 Gnao1 Lpin2 Rgl1 Aldh3a1 Thbs2 Ampd3 Pde8b Abcb1b
Nhsl3 Apbb1ip Sprr2a2 Bdnf Grem1 Emp2 Myo18a Mtcl1 Gja1 Polr1a Sema5a Gch1 Sgk1 Zwint Sfxn1 Cfh Mgat3 Odc1 Txnrd1 Pacs2 Arhgdib Epb41l3 Sat1 Pdk4 Cdh11
Atg16l2 Lnx2 Ret Chst1 Rragd Ipo13 Syt13 Ptgs1 Thy1 Alcam Fblim1 Itgb5 Lpar2 Akap12 Vnn1 Srxn1 Steap2 Plxna3 Axl Serpinb9b Lonp1 Slc7a5 Tmem119 Cers4 Slc1a4
Arhgap12 Abca8b Zdhhc2 Sh3kbp1 Dusp4 Slc16a1 Fhl2 H2-D1 Mical2 Lbp Nmt2 Tpm4 Ank Epha2 Adam19 Efemp1 Desi2 Reep5 Ppef1 Itpr1 F2r Olfml3 Hmga1b Chaf1a Hmga1
Tcof1 Rdh10 Plcg2 Uhrf1 Lamb1 Myl9 Aspa Anxa3 Socs3 Rbpj-ps3 Tmem47 Col7a1 Plagl1 Styk1 Mgst1 Plcd3 Nsd2 Calcrl Medag Nos1 Sema3a Jade2 Eno3 Lama5 Pcdh7

Down-regulated or lower (250):
Dlc1 Pde4dip Tox Gxylt2 Sh3rf3 Gas7 2510009E07Rik Fibin Sox4 Lpar4 Fgfr3 Epas1 Enpp1 Eeig1 Rspo2 Fmod Map2 Col3a1 Sh3tc2 Btbd3 Slc6a6 Boc Col2a1 Zeb2 Phlda3
Ephb3 Mme Fgfr2 Cdk19 Prex2 Ecm1 Ralgapa2 Slc26a2 Gpc4 Pcx Col5a3 Padi2 Nuak1 Lmo7 Tsc22d1 Tafa5 Gask1b Fam135a Itga1 Trp53inp2 Ptprm Ccn5 Map4k3 Klf13 Snai2
Sgcd Emc2 Pdzd2 Col6a2 Cacna1g Casp12 Cntln Tnfrsf11b Aspn Dock8 Fbn2 Scrn1 Gpm6b GM9747 Reck Kank1 Col9a1 Lgi4 Sox9 Kitl Glis3 Chd6 Adamts1 Col8a1 Rnf150
Cyp1b1 Tgfb2 Nfib Tspan6 Klhdc10 Mpzl1 Plce1 Pde7a Col11a1 Gas6 Lrp5 Antxr1 Marcks Mdga1 Trim2 Fam53b Itprid2 Nid2 Plxdc2 Scara5 Enah Frzb Perp H1f2 Tiam2
Jag1 Fxyd6 Slpi Lurap1l Slc1a3 Edil3 Hccs Ogn Celf2 Filip1l Fn1 Ptn Dapk3 Abtb2 Col27a1 Rhoj Cebpa Ptgfrn Adgrg2 Pcdh1 Fgf2 Fam180a Efna5 Il1rn C1galt1
AIM1 S100b Megf9 Sox6 Col4a5 Igsf3 Ppp1r1b Appl2 Csgalnact1 Sned1 Faah Gas2 Col28a1 Il1rap Plod2 Col6a3 Nqo1 Cryab Tcf7l2 Agrn Arhgap24 P3h2 Maml2 Pcolce2 Akap13
G0s2 Hs6st2 Plcb4 Irs1 Wscd2 Pxdn Stard8 Akap6 Igf1 Matn4 Notch1 Myo1d Lpar1 Pdgfrl Slc44a1 Col8a2 Pcyt1b Ptx3 Itpkb Ypel2 Col5a1 Ccdc80 Col15a1 Chst7 Timp3
Csrp1 Serinc5 Lamb3 Mfap3l Itsn1 Cnksr3 Cdc42ep3 Nrep H2bc4 Oxr1 Ehbp1 Tspan18 Ctnnbip1 Fgfrl1 Sertad4 Lgr4 Serpine2 Sorbs2 Dgat2 Cyp26b1 Ldlrad3 Slc44a2 Pros1 Gpc6 Fzd8
Srpx2 Efhd1 Fry Cnmd Tspan14 Chst11 Clec3b Picalm Pth1r Thbs1 Nhsl1 Pdzrn3 Zfpm2 Papss2 Tnmd Cat Prss23 Cab39l Hr Arhgap5 Fcgrt Cytl1 Wwp2 Eln Postn
Slc5a3 Dip2b Dcaf6 Pgm5 Dclk2 Col6a1 Itgb4 Fhl1 Prelp Plxnb1 Pag1 Sfrp2 Anxa11 Pdk1 Susd5 Osgin2 Pde5a Tspan3 Aff3 Dhrs3 Trpv4 Enc1 Fstl1 Tnc Zfp36l1

Study: GSE63194
